Organism: Homo sapiens
Source: Enrichr library HDSigDB Human 2021
Set type: gene signatures collected for Huntington's disease research
Resource: https://www.hdinhd.org/

Genes (396):
AARS1, ABAT, ABCA8, ACTR2, ADAM22, ADAMTS10, ADAMTS6, ADARB1, ADGRB3, ADK, AFAP1, AFG2A, AFTPH, AGFG2, AGO1, ALK, ANK1, ANKRD12, ANO4, AP1AR, ARB2A, ARHGAP17, ARHGAP26, ARHGAP44, ARHGEF1,
ARHGEF9, ARID5B, ARPC1A, ASTN1, ATAD2B, ATG2A, ATP2B2, ATP9B, ATPAF1, ATXN1, ATXN10, B3GALT1, B3GAT3, BABAM2, BASP1, BIRC6, C2CD3, C2CD5, CACNA1B, CACNA1C, CACNA1D, CACNA1E, CACNG3, CACNG4, CADM2,
CAMKMT, CASK, CBX5, CDC37L1, CDH10, CDH13, CDH18, CDK11A, CDK11B, CDK19, CDKL5, CELF4, CEP112, CEPT1, CHD4, CHD6, CLSTN2, CNOT1, CNTN1, CNTN2, CNTN4, CNTN5, CNTNAP5, COL25A1, COPG2,
CPEB1, CPEB3, CPLX1, CPNE4, CPNE8, CSMD1, CSMD3, CTDSPL, CTR9, CUEDC1, CUL5, CYFIP1, DAGLA, DCAF17, DCTN4, DDX1, DENND1B, DGKB, DGKG, DIAPH2, DLGAP2, DNAJA3, DNM2, DNM3, DPYSL2,
DSTYK, DTD1, DZANK1, ECSIT, EDA, EEF1A2, EEF2K, EHMT1, EIF4G3, ELAPOR2, ELMO1, ENOX1, ENOX2, EPHA6, EPM2A, ERI3, ERO1A, EVL, EXT1, FAF1, FAM120C, FAM168A, FARP1, FBRSL1, FBXW8,
FER, FGF12, FHIT, FKBP5, FLOT2, FOCAD, FOXN3, FOXP1, FRMPD4, FUBP1, GAB3, GALNT17, GALNT18, GALNTL6, GDPD1, GGPS1, GIPC2, GLMN, GNS, GRAMD1B, GRB2, GRIK4, GRIN2A, GRIN2B, GRK3,
GRM1, GRM5, GRM7, GTF3C1, GULP1, GYS1, HAP1, HDAC3, HEATR6, HIBADH, HIPK2, HLCS, HMGCLL1, HS3ST2, HS3ST4, HS6ST3, IGF1R, IGSF21, IL1RAPL1, INO80D, IQSEC3, ITPR1, JAKMIP1, KCNAB1, KCNIP4,
KCNQ2, KCTD16, KCTD8, KDM3B, KDM4C, KDM5C, KDM5D, KDM6A, KIAA1328, KIF13A, KIF3C, KIRREL3, KLF8, KLHL29, KMT5B, L3MBTL4, LARGE1, LARP1, LGALS8, LONP2, LONRF2, LRP1B, LRRC49, LRRC4C, LRRTM4,
LUZP2, MAGI2, MAN1A1, MAP3K13, MAP4, MAP4K5, MAPT, MBD5, MBNL1, MCTP1, MDH1, ME3, MED27, MEIS2, MGAT5, MICAL3, MICU1, MPHOSPH9, MSANTD2, MT-CO1, MT-CYB, MTCL1, MTUS2, MYO1C, MYT1L,
NAV2, NBAS, NEGR1, NEK9, NFASC, NKAIN3, NLGN1, NOVA2, NR2C2, NRF1, NRG1, NRG3, NTM, NTN1, NTNG1, NUFIP2, NUP214, NXPE4, NXPH1, OLFM2, OPCML, ORC4, OTUD7B, OXR1, PABPC1,
PABPC3, PAK3, PARP11, PCBP3, PCDH17, PCDH9, PCSK1N, PDE4A, PDHB, PHACTR1, PHACTR2, PHC2, PI4KA, PIP4K2A, PKP4, PLEKHA6, PLXNA4, PNKD, PPP1R14C, PPP2R2C, PRICKLE2, PRKAG2, PRPF40A, PRRC2B, PRUNE2,
PSMD14, PTK2, PTPN1, PTPRM, PTPRR, PURA, RAB27B, RAB3B, RAB3GAP1, RANBP17, RARB, RASA2, RASGEF1B, RBFOX1, RBMS3, REEP1, RGS7, RGS7BP, RHOT1, RIC8B, RMDN1, ROBO1, ROBO2, RORA, RPGR,
RPS6KA2, RUFY1, S100PBP, SAMD12, SAMTOR, SERPINB6, SERTAD2, SETD3, SFMBT2, SGCE, SH3GL1, SIPA1L1, SIPA1L3, SLC24A2, SLC2A14, SLC2A3, SLC30A5, SLC30A7, SLC35F3, SLC3A2, SMARCA2, SMG6, SNTB2, SNTG1, SNX32,
SNX4, SORBS1, SORCS2, SPOCK3, SPPL3, SPTB, SPTBN1, ST3GAL3, ST3GAL4, ST6GALNAC5, STAU2, STK39, STX18, SUPT6H, SUSD4, SYN3, SYNE1, SYT16, SYTL5, TANC2, TANGO2, TAOK1, TAOK3, TBC1D24, TBC1D30,
TDRD3, TENM4, TIA1, TIMMDC1, TLN2, TMEM130, TNKS2, TNR, TNRC6C, TOX, TRAF6, TRAPPC9, TRPC5, TRPC7, TSC2, TXNDC11, U2AF1, UBAC2, UBE2E2, UBR3, UBR5, UNC79, UPP2, USP40, USP45,
UTY, VPS13B, VSTM2A, VWA8, WDFY3, WDR47, WWC1, WWOX, XKR6, XPR1, ZC3H13, ZC3H15, ZC3H6, ZDHHC17, ZMAT4, ZMIZ1, ZMYM2, ZNF398, ZNF536, ZNF641, ZNF672

Gene list: Genes Up-Regulated In Sst/Npy-expressing Interneurons Of zQ175DN Vs WT PMID32681824
Study: PMID:32681824
